Set: BRD-K72636697_QL-X-138_HA1E_24_h_1.11_um
Species: Homo sapiens
Database: Harmonizome dataset LINCS L1000 CMAP Signatures of Differentially Expressed Genes for Small Molecules
Set type: small molecule perturbation
Association: gene-small molecule associations by differential expression of gene following small molecule perturbation
Measurement: gene expression by L1000 assay

Increased expression (63):
- ABCA1 (ATP binding cassette subfamily A member 1)
- IRS1 (insulin receptor substrate 1)
- LCK (LCK proto-oncogene, Src family tyrosine kinase)
- SWAP70 (switching B cell complex subunit SWAP70)
- ZNF91 (zinc finger protein 91)
- NEBL (nebulette)
- POSTN (periostin)
- OSBPL10 (oxysterol binding protein like 10)
- LTA4H (leukotriene A4 hydrolase)
- DUSP6 (dual specificity phosphatase 6)
- CD93 (CD93 molecule)
- SPRY2 (sprouty RTK signaling antagonist 2)
- INA (internexin neuronal intermediate filament protein alpha)
- DPYSL2 (dihydropyrimidinase like 2)
- PPP2R5C (protein phosphatase 2 regulatory subunit B'gamma)
- RPS6KA5 (ribosomal protein S6 kinase A5)
- GADD45B (growth arrest and DNA damage inducible beta)
- ALDH6A1 (aldehyde dehydrogenase 6 family member A1)
- SNCA (synuclein alpha)
- DACH1 (dachshund family transcription factor 1)
- SYNE2 (spectrin repeat containing nuclear envelope protein 2)
- SYT1 (synaptotagmin 1)
- PNMA2 (PNMA family member 2)
- ADGRG6 (adhesion G protein-coupled receptor G6)
- VSNL1 (visinin like 1)
- DKK3 (dickkopf Wnt signaling pathway inhibitor 3)
- SOX4 (SRY-box transcription factor 4)
- FILIP1L (filamin A interacting protein 1 like)
- BEX1 (brain expressed X-linked 1)
- STON1 (stonin 1)
- BMP4 (bone morphogenetic protein 4)
- 1060P11.3
- NELL2 (neural EGFL like 2)
- VAMP1 (vesicle associated membrane protein 1)
- SNAP25 (synaptosome associated protein 25)
- SNHG32 (small nucleolar RNA host gene 32)
- SLC38A1 (solute carrier family 38 member 1)
- CXADR (CXADR cell adhesion molecule)
- RUNX1T1 (RUNX1 partner transcriptional co-repressor 1)
- CKB (creatine kinase B)
- SORBS1 (sorbin and SH3 domain containing 1)
- UBE2I (ubiquitin conjugating enzyme E2 I)
- CSNK1D (casein kinase 1 delta)
- VCAN (versican)
- GATA3 (GATA binding protein 3)
- CHGB (chromogranin B)
- STMN2 (stathmin 2)
- DGLUCY (D-glutamate cyclase)
- SULF1 (sulfatase 1)
- NOP53 (NOP53 ribosome biogenesis factor)
- RGS5 (regulator of G protein signaling 5)
- IRS2 (insulin receptor substrate 2)
- DKK1 (dickkopf Wnt signaling pathway inhibitor 1)
- CCND2 (cyclin D2)
- TSPAN7 (tetraspanin 7)
- TMEM158 (transmembrane protein 158)
- SNX1 (sorting nexin 1)
- CDKN1A (cyclin dependent kinase inhibitor 1A)
- PTCH1 (patched 1)
- GSDMB (gasdermin B)
- RAP1GAP2 (RAP1 GTPase activating protein 2)
- RGL2 (ral guanine nucleotide dissociation stimulator like 2)
- NDC80 (NDC80 kinetochore complex component)

Decreased expression (101):
- ACP5 (acid phosphatase 5, tartrate resistant)
- ADAM12 (ADAM metallopeptidase domain 12)
- ADGRG1 (adhesion G protein-coupled receptor G1)
- ADI1 (acireductone dioxygenase 1)
- AK4 (adenylate kinase 4)
- AKR1B10 (aldo-keto reductase family 1 member B10)
- ALDOC (aldolase, fructose-bisphosphate C)
- ANPEP (alanyl aminopeptidase, membrane)
- ASNS (asparagine synthetase (glutamine-hydrolyzing))
- ATP5MC3 (ATP synthase membrane subunit c locus 3)
- BNIP3 (BCL2 interacting protein 3)
- CCL2 (C-C motif chemokine ligand 2)
- CCL20 (C-C motif chemokine ligand 20)
- CD47 (CD47 molecule)
- CD58 (CD58 molecule)
- CFH (complement factor H)
- CLN5 (CLN5 lysosomal BMP synthase)
- CTSZ (cathepsin Z)
- CXCL5 (C-X-C motif chemokine ligand 5)
- CXCL8 (C-X-C motif chemokine ligand 8)
- CYP1B1 (cytochrome P450 family 1 subfamily B member 1)
- CYP51A1 (cytochrome P450 family 51 subfamily A member 1)
- DBI (diazepam binding inhibitor, acyl-CoA binding protein)
- DDIT4 (DNA damage inducible transcript 4)
- DEFB1 (defensin beta 1)
- DHCR24 (24-dehydrocholesterol reductase)
- DHCR7 (7-dehydrocholesterol reductase)
- EBP (EBP cholestenol delta-isomerase)
- EIF4EBP1 (eukaryotic translation initiation factor 4E binding protein 1)
- ELL2 (elongation factor for RNA polymerase II 2)
- EPHX1 (epoxide hydrolase 1)
- F13A1 (coagulation factor XIII A chain)
- FABP5 (fatty acid binding protein 5)
- FADS1 (fatty acid desaturase 1)
- FADS2 (fatty acid desaturase 2)
- FAH (fumarylacetoacetate hydrolase)
- FAM162A (family with sequence similarity 162 member A)
- FAM30A (family with sequence similarity 30 member A)
- FASTKD3 (FASTK mitochondrial RNA regulator 3)
- FKBP11 (FKBP prolyl isomerase 11)
- FKBP14 (FKBP prolyl isomerase 14)
- GABRE (gamma-aminobutyric acid type A receptor subunit epsilon)
- GALNT2 (polypeptide N-acetylgalactosaminyltransferase 2)
- GLRX2 (glutaredoxin 2)
- GPI (glucose-6-phosphate isomerase)
- GPX3 (glutathione peroxidase 3)
- HERPUD1 (homocysteine inducible ER protein with ubiquitin like domain 1)
- HILPDA (hypoxia inducible lipid droplet associated)
- HMGCS1 (3-hydroxy-3-methylglutaryl-CoA synthase 1)
- HP (haptoglobin)
- HSPB8 (heat shock protein family B (small) member 8)
- HYOU1 (hypoxia up-regulated 1)
- IDI1 (isopentenyl-diphosphate delta isomerase 1)
- IGFBP3 (insulin like growth factor binding protein 3)
- IGFBP5 (insulin like growth factor binding protein 5)
- IGHD (immunoglobulin heavy constant delta)
- IGHM (immunoglobulin heavy constant mu)
- IGKV1-5 (immunoglobulin kappa variable 1-5)
- IGKV4-1 (immunoglobulin kappa variable 4-1)
- IGLV2-23 (immunoglobulin lambda variable 2-23)
- IL6ST (interleukin 6 cytokine family signal transducer)
- INSIG1 (insulin induced gene 1)
- ITGAE (integrin subunit alpha E)
- KDELR3 (KDEL endoplasmic reticulum protein retention receptor 3)
- LAMC1 (laminin subunit gamma 1)
- LMO4 (LIM domain only 4)
- LY6D (lymphocyte antigen 6 family member D)
- ME1 (malic enzyme 1)
- MSMO1 (methylsterol monooxygenase 1)
- NIBAN1 (niban apoptosis regulator 1)
- NQO1 (NAD(P)H quinone dehydrogenase 1)
- P4HA1 (prolyl 4-hydroxylase subunit alpha 1)
- P4HA2 (prolyl 4-hydroxylase subunit alpha 2)
- PGK1 (phosphoglycerate kinase 1)
- PGM1 (phosphoglucomutase 1)
- PHGDH (phosphoglycerate dehydrogenase)
- PLOD2 (procollagen-lysine,2-oxoglutarate 5-dioxygenase 2)
- PPP1R3C (protein phosphatase 1 regulatory subunit 3C)
- PRDX2 (peroxiredoxin 2)
- PSMD14 (proteasome 26S subunit, non-ATPase 14)
- QPRT (quinolinate phosphoribosyltransferase)
- SAR1B (secretion associated Ras related GTPase 1B)
- SC5D (sterol-C5-desaturase)
- SCARB1 (scavenger receptor class B member 1)
- SCD (stearoyl-CoA desaturase)
- SERPINE2 (serpin family E member 2)
- SLC2A6 (solute carrier family 2 member 6)
- SLC39A14 (solute carrier family 39 member 14)
- SQLE (squalene epoxidase)
- SRPRB (SRP receptor subunit beta)
- STC1 (stanniocalcin 1)
- STC2 (stanniocalcin 2)
- SUB1 (SUB1 regulator of transcription)
- TARS1 (threonyl-tRNA synthetase 1)
- TFRC (transferrin receptor)
- TGFBI (transforming growth factor beta induced)
- TNC (tenascin C)
- TNFAIP3 (TNF alpha induced protein 3)
- TWF1 (twinfilin actin binding protein 1)
- UCHL3 (ubiquitin C-terminal hydrolase L3)
- XBP1 (X-box binding protein 1)
